CPC006 A375 24H-r406-10.0
Homo sapiens, Enrichr library LINCS L1000 Chem Pert

Set type: genes differentially expressed after treatment with a drug or compound
Resource: https://clue.io/

Up-regulated or higher (104):
AARS1 ABI2 ACD ACO2 ACOX1 ADARB2 ADIPOR2 AGER AKAP13 AKT2 ALDH1L1 ALG12 ALPK1 AMACR AMDHD2 ANK1 ANXA2P1 ANXA2P2 APOE APPBP2 ARID4B ASCL1 ATP2A3 C2orf72 CACNA1G
CALU CAPG CASC3 CASKIN2 CBLL1 CDC25B CEP164 COX7A2L CRAT CRBN CRYGB CRYZ CSNK1A1 CYP1A2 DAPK1 DBH DCAF11 DEFB1 DGCR6L DST DYNC1LI2 EBP EI24 ENDOU EXOSC4
FASTKD2 FOXN3 FZD9 GABPB1 GNL3L HAVCR1 HERC5 HRH1 IFT122 IGF1R IGHM IL22RA1 INPP5D IQSEC3 ITGB1BP1 KLHL27 KLK2 L1CAM MISP MLEC MTF2 NOX4 NR0B1 NR4A3 NRXN2
NTRK1 PACSIN3 PLPP3 PPFIBP2 PPIA PPP1CA PRAF2 PRNP PRR14 PSMD10 PSMG1 RFC5 SYNRG TAF6 TALDO1 TANC2 TAPBPL TBC1D1 TCF12 TCP11L1 TCTA TDRD3 TRMT5 TXNRD1 ULK2
WSB1 YME1L1 ZNF132 ZNF329

Down-regulated or lower (188):
AAK1, ABHD2, ACOT13, ACTB, ACTR5, ADAMTS9, ADCY2, ADGRE3, AGL, AHNAK, ALAD, ALDOB, ALOX12, ALOX12B, AMBRA1, AMH, ANKRA2, ANKRD27, ANKRD55, ANXA3, ANXA5, AP4S1, APAF1, APC2, APP,
ARFIP1, ARHGAP26, ARHGAP35, ARHGDIB, ARHGEF2, ARHGEF40, ARIH2, ARL1, ARL2, ARMC8, ARMCX5, ARMCX6, ARSB, ASB1, ASNS, ASTN1, ATP5MJ, ATP6AP2, ATP6V1F, BABAM2, BACH1, BATF, BAX, BCAT1, BGN,
BMPR2, BTN3A1, C1QA, C1QB, C6orf47, C7, CA12, CADM4, CALR, CAT, CD47, CD6, CD84, CD86, CDC16, CDH18, CDKL5, CEACAM21, CENPA, CENPS, CES3, CETP, CHRNA4, CHST3, CIB2,
CLDN9, CLEC16A, COL11A2, COL4A6, COL5A1, CRK, CROCC, DAXX, DBN1, DCAKD, DEGS1, DEPDC5, DKC1, DNAJC1, DOK4, DSCC1, DSG2, DTNB, DUSP3, EED, EFHD2, EGFR, EIF4G1, ELF5, ELMO1,
EPHA3, EPS8L1, EPS8L2, ESRRA, EZH2, FAM215A, FERMT2, FGF18, FGFR2, FIRRM, FOLH1, FRAT1, FRAT2, FUBP1, FUS, GABRG2, GAS7, GDF2, GFI1B, GGTLC2, GIP, GK, GMIP, GMNN, GMPR2,
GNAS, GNB3, GNPDA1, GOLGA7, GORASP2, GPR25, GPX7, GRAMD1C, GRK3, GRN, GTF2A1, GTPBP4, GUCA2B, GUCY1A2, H2AC8, H2AZ2, HAL, HAMP, HCG4, HLA-DMA, HLF, HMGCS1, HNRNPC, HROB, IL1B,
ITGB3, ITGB5, KHDC4, KIF14, KIFBP, KXD1, LAGE3, LINC00574, LSM14A, MVB12B, NENF, NOSIP, NR2F6, OXCT1, PIGB, PMPCA, PNLIPRP2, POU2F1, PSME2, PTPRC, RBM15B, RNMT, RPL39L, RPN1, SACK1E,
SMC4, STAT5B, STUM, TEDC2, TENT5A, TGFBR2, TIMM17B, TRAM2, UBE2J1, YJU2, ZC2HC1C, ZNF821, ZNF83
